Gene list: Suxamethonium Chloride-0.125 mg/kg in Saline-Rat-Heart-1d
Species: Rattus norvegicus
Database: Enrichr library DrugMatrix
Set type: genes differentially expressed in rat or human cells and tissues after a compound
Resource: https://ntp.niehs.nih.gov/drugmatrix/

Up-regulated or higher (307):
Dusp11, Ahdc1, Mrps23, Ankrd9, Hopx, Tfam, Cic, Mrps25, Hspb7, Selenbp1, Bola3, Hrc, Crat, Fhl2, Fam120a, Cul5, Per1, Pdlim1, Cog2, Pitpnb, Ccdc47, Psenen, Cavin3, Myadm, Mpp1,
Cox18, Trex1, Cox7b, Coq9, Gatad2b, Mrfap1, Slc12a7, Mlip, Dnpep, Fitm1, Tns1, Hsd17b10, Acaa2, Akt1, Retsat, Tob2, Igfbp5, Pcmtd2, Etfb, Mrps18b, Slc48a1, Tnni3k, Ilk, Tmem147, Plpp3,
Coa5, Nploc4, Tnni3, Mef2a, Tmem50b, Galnt2, Pacsin3, Tmem14c, Trim63, Eef1b2, Slc2a4, Dhrs7c, Bag6, Mbd3, Cpne3, Hipk2, Tln1, Lmod2, Lhfpl6, Cisd1, Psmb7, Cox6a2, Isca1, Bmpr2, Cpd,
Plpp7, Gmpr, Strn4, Klhl41, Acat1, Phlda1, Spink8, Cyp51, Rtn2, Echs1, Tst, Atp5pb, Mybpc3, Fyco1, Tarbp2, Acads, Ube2g2, Fmc1, Ptgr2, Pxmp2, Ppp2ca, RGD1565889, Rmnd5a, Nit2, Oxa1l,
Schip1, Cops4, Sert1, Rbis, Rps19, Mpc1, Nme1, Vwf, Glrx3, Ndufa3, Csrp3, Hspb6, Hadh, Pde4dip, Rhot1, Serf2, Nrep, Trim35, Park7, Ptp4a3, Casq2, Cipc, Micos10, Zfp330, Fblim1,
Ndufb10, Txnip, Acyp1, Phospho1, Nlgn2, Cdv3l1, Hipk1, Ccnd2, Col6a3, Ehd4, Trim72, Slc16a1, Fabp4, Cdc5l, Ltap1, Adprhl1, Pacsin2, Rpl12, Spop, Smad5, Cxxc5, Ldb3, Mlycd, Mmp15, Dnaja2,
Ttc1, Rere, Hectd1, Dcxr, Atp5mc2, Pdk1, Rock2, Cox10, Ndufv2, Ldha, Obscn, Clu, LOC100125365, Rps17, Ndufs6, Epha8, Hspe1, Bckdk, Igfbp6, Decr1, Btg2, Pdss2, Kmt2b, Tpm1, Klf4,
Bzw1, Rack1, Creg1, Iars1, Mrps9, Dhrs11, Btbd1, Fyttd1, Wsb2, Apoo, Hcfc1r1, Neurl2, Eef2, Dlc1, Phb2, Copa, Son, Arl2bp, Myh9, Akt2, Samm50, Cdh13, Psma6, Tfrc, Afg3l2,
Xirp1, Chst10, Eif5b-ps1, Golga4, Cpt2, Mrps7, Akap1, Glod5, Lrp1, Adcy3, Ltbp4, Popdc2, Atp5f1c, Lamtor2, Ckm, Ipo13, Aoc3, Wbp2, Tnnt2, Ngdn, Napa, Sdhb, Usp2, Atp5f1d, Ldhb,
Rpl39, Acsl1, Scp2, Eif4e2, Guk1, Mrps16, Arap1, Pfdn5, Cidea, Gnb3, Mrpl45, Nrbp2, Adamts1, Grpel1, Pkdcc, Tmem38a, Pdlim3, Amfr, Cs, Dyrk2, Bsg, Ddx27, Dennd5a, Rpl32, Rps15,
Gpx3, Slc25a3, Grn, Plcg1, Txlnb, Ybx1, Optn, Depp1, Hspb8, Fkbp1a, Hibadh, Htra3, Kdelr1, Rpl29, Rnf10, Mrpl30, Add3, Flna, Man1c1, Cd74, Macrod1, Vegfb, Atf3, Plec, Rpl10,
Tmem82, Tpt1, Fam111a, Clybl, Atrx, Myo9b, Bhlhe41, Ttn, Sln, Snx3, Ubxn6, Get4, Eif3a, Bckdhb, Psmd2, Gnpat, Tuba1b, Sypl1, Inpp5a, Hltf, Idh3g, Lman1, Klc1, Rpl10a, Nfib,
Raly, Mtch2, Lgals1, Tppp3, Fth1, Actr10, Rps10

Down-regulated or lower (293):
Acadl, Acadvl, Acsl4, Acta1, Actn2, Adora3, Adsl, Agl, Auh, Aifm1, Akap4, Akr1a1, Akr1b1, Alas1, Aldh3a2, Anapc5, Anpep, Ap2m1, Arf4, Arl6ip5, Atp2b1, Atp5f1a, Atp5mc1, Atp5po, B3galnt1,
Baat, Babam2, Bag3, Bpgm, Bpnt1, Bzw2, C17h6orf62-ps1, C19h1orf198, C1qb, C1qbp, C1qc, Calm3, Cand1, Canx, Capn15, Casq1, Cast, Ccl6, Ccng1, Cd36, Cd48, Cdc42, Chmp5, Clns1a, Cnn3,
Cnot8, Col4a5, Cops6, Cops9, Coq10a, Coq7, Cox15, Cox5a, Cox8b, Cpt1b, Cr1l, Cryab, Csde1, Cse1l, Cuta, Cxcl9, Cycs, Dapk1, Ddc, Ddit4l, Degs1, Dkk3, Dlat, Dlgap2, Dnajc15,
Dstn, Dusp2, Dusp7, Dync1i2, Dynll1, Eef1g, Egln1, Eif5, Emc2, Ephx2, Etnk1, Faap24, Fem1b, Fez2, Fhl1, Folr1, Fos, G3bp2, Gadd45a, Gbe1, Gclm, Gda, Gdi2, Gfm1, Ghdc,
Gja1, Glul, Gpc1, Gripap1, Gsta2, Gstp1, Hadhb, Hbp1, Hmgb2, Hnrnpm, Hprt1, Hrg, Hspa5, Hspa8, Ibsp, Icam1, Id1, Idh3a, Inha, Inhbe, Irf2bpl, Itm2c, Itpa, Ivd, Ivns1abp,
Jade1, Jtb, Kcna2, Kgd4, Klhl7, Pnp, Lage3, Lamp2, Lars1, Ldhal1, Lgals3, Lgals3bp, Lmcd1, LOC100910973, LOC120101643, LOC690109, Luc7l2, Lypla2, Map4k3, Mdh1, Mdh2, Mfge8, Mfn2, Mgp, Mif,
Mmp14, Mrpl16, Mrpl17, Mrpl18, Mrps35, Mrps5, Mtmr2, Mtus1, Myl3, Mylk3, Naxe, Ndfip1, Ndufa10l1, Ndufa5, Ndufb11, Ndufb8, Ndufs2, Ndufs7, Nexn, Nfe2l2, Nipsnap1, Nme2, Nnt, Nptxr, Pabir1,
Papola, Papolb, Papss1, Pdia3, Pdp1, Pecr, Pfdn1, Pgam1, Pgap6, Pgk1, Pi16, Pkig, Pklr, Pkp2, Pld2, Plekhf1, Plin3, Plk2, Pnpla2, Pnrc1, Pon2, Ppfibp1, Ppp1cb, Ppp1r3c, Ppp4r3a,
Prap1, Prpf19, Prps1, Prr14, Psmc2, Psmd6, Psme1, Pts, Puf60, Rab29, Ramp2, Rbbp7, Rbpms, Rfc1, RGD1561181, Rheb, Rnase4, Rnpep, Rpl21, Rpl23, Rpp14, Rps8, Rrad, Rraga, Rsl1d1,
Rtn1, S100a16, S100a4, Scn4a, Scn7a, Sdcbp, Sdhd, Serpina3c, Sh3bgr, Sike1, Slc25a4, Slc38a2, Slc4a1ap, Slc7a1, Smad4, Snw1, Sod1, Sorbs1, Sox18, Sparc, Sparcl1, Srrm2, Srsf5, Stard7, Sts,
Stx7, Sulf2, Dst, Swi5, Tacr1, Tceal9, Thada, Thap3, Tmcc2, Tmed7, Tmem256, Tmem50a, Tmod1, Tnfsf12, Tnip1, Tpbg, Tpd52l1, Tpm2, Tpm4, Trap1, Trappc13, Tsc22d1, Tspan12, Tspan3, Tyrobp,
Uba2, Ube2j2, Ubl3, Ubqln4, Ucp2, Uqcc2, Uqcrh, Urod, Use1, Vamp5, Vdac3, Vim, Ybx3, Ypel3, Zeb1, Zfand6, Zfp142, Zfp36l1
